Organism: Homo sapiens
Source: Enrichr library Proteomics Drug Atlas 2023
Set type: proteins whose abundance changes after treatment with a compound
Resource: https://www.nature.com/articles/s41587-022-01539-0

Up-regulated or higher (146):
- SEPHS2 (selenophosphate synthetase 2)
- ERN1 (endoplasmic reticulum to nucleus signaling 1)
- IBTK (inhibitor of Bruton tyrosine kinase)
- SLC25A36 (solute carrier family 25 member 36)
- SLC7A11 (solute carrier family 7 member 11)
- GTPBP2 (GTP binding protein 2)
- ZNF460 (zinc finger protein 460)
- SMOX (spermine oxidase)
- IFRD1 (interferon related developmental regulator 1)
- GOT1 (glutamic-oxaloacetic transaminase 1)
- EIF4EBP1 (eukaryotic translation initiation factor 4E binding protein 1)
- NAIF1 (nuclear apoptosis inducing factor 1)
- SGTB (small glutamine rich tetratricopeptide repeat co-chaperone beta)
- ADGRG1 (adhesion G protein-coupled receptor G1)
- PLAUR (plasminogen activator, urokinase receptor)
- SLC25A28 (solute carrier family 25 member 28)
- TRIM16 (tripartite motif containing 16)
- PCK2 (phosphoenolpyruvate carboxykinase 2, mitochondrial)
- SLC26A11 (solute carrier family 26 member 11)
- FBXL20 (F-box and leucine rich repeat protein 20)
- SPRY4 (sprouty RTK signaling antagonist 4)
- ULBP1 (UL16 binding protein 1)
- SESN2 (sestrin 2)
- TMBIM6 (transmembrane BAX inhibitor motif containing 6)
- RBCK1 (RANBP2-type and C3HC4-type zinc finger containing 1)
- JUN (Jun proto-oncogene, AP-1 transcription factor subunit)
- PRG4 (proteoglycan 4)
- FOSB (FosB proto-oncogene, AP-1 transcription factor subunit)
- SYNE3 (spectrin repeat containing nuclear envelope family member 3)
- KIAA1210 (KIAA1210)
- SERINC1 (serine incorporator 1)
- ARL14EPL (ARF like GTPase 14 effector protein like)
- YME1L1 (YME1 like 1 ATPase)
- CD274 (CD274 molecule)
- CHAC1 (ChaC glutathione specific gamma-glutamylcyclotransferase 1)
- NFE2L2 (NFE2 like bZIP transcription factor 2)
- AGPAT4 (1-acylglycerol-3-phosphate O-acyltransferase 4)
- MKNK2 (MAPK interacting serine/threonine kinase 2)
- KIAA1217 (KIAA1217)
- PLAU (plasminogen activator, urokinase)
- LAMC2 (laminin subunit gamma 2)
- SLC7A2 (solute carrier family 7 member 2)
- SMC1B (structural maintenance of chromosomes 1B)
- GCLC (glutamate-cysteine ligase catalytic subunit)
- STC2 (stanniocalcin 2)
- MYH3 (myosin heavy chain 3)
- FN1 (fibronectin 1)
- HKDC1 (hexokinase domain containing 1)
- EPHA4 (EPH receptor A4)
- R3HDM4 (R3H domain containing 4)
- LAMB3 (laminin subunit beta 3)
- AREG (amphiregulin)
- FAM110C (family with sequence similarity 110 member C)
- TRIM38 (tripartite motif containing 38)
- TBX3 (T-box transcription factor 3)
- BTBD3 (BTB domain containing 3)
- TMEM242 (transmembrane protein 242)
- ALPK1 (alpha kinase 1)
- UPP1 (uridine phosphorylase 1)
- PRELID3B (PRELI domain containing 3B)
- CROCC2 (ciliary rootlet coiled-coil, rootletin family member 2)
- PRELID1 (PRELI domain containing 1)
- ISG20 (interferon stimulated exonuclease gene 20)
- ESRP1 (epithelial splicing regulatory protein 1)
- NRXN3 (neurexin 3)
- GDF15 (growth differentiation factor 15)
- SLC38A1 (solute carrier family 38 member 1)
- SERPINE1 (serpin family E member 1)
- MAP1LC3B2 (microtubule associated protein 1 light chain 3 beta 2)
- RNASE4 (ribonuclease A family member 4)
- NRP1 (neuropilin 1)
- ABHD4 (abhydrolase domain containing 4, N-acyl phospholipase B)
- SLC1A4 (solute carrier family 1 member 4)
- MYH4 (myosin heavy chain 4)
- SLC25A39 (solute carrier family 25 member 39)
- SLC6A9 (solute carrier family 6 member 9)
- ZNF175 (zinc finger protein 175)
- MAP1B (microtubule associated protein 1B)
- TNFRSF1A (TNF receptor superfamily member 1A)
- GFPT1 (glutamine--fructose-6-phosphate transaminase 1)
- EREG (epiregulin)
- SRXN1 (sulfiredoxin 1)
- SERPINB8 (serpin family B member 8)
- SDHAF4 (succinate dehydrogenase complex assembly factor 4)
- ARHGEF2 (Rho/Rac guanine nucleotide exchange factor 2)
- FGB (fibrinogen beta chain)
- IGFBP5 (insulin like growth factor binding protein 5)
- UNC5B (unc-5 netrin receptor B)
- OCLN (occludin)
- PCGF3 (polycomb group ring finger 3)
- KDM6B (lysine demethylase 6B)
- CDKN1B (cyclin dependent kinase inhibitor 1B)
- NFIL3 (nuclear factor, interleukin 3 regulated)
- RBPJL (recombination signal binding protein for immunoglobulin kappa J region like)
- CLGN (calmegin)
- MYH15 (myosin heavy chain 15)
- DDIT4 (DNA damage inducible transcript 4)
- CD55 (CD55 molecule (Cromer blood group))
- COQ10B (coenzyme Q10B)
- SLFN5 (schlafen family member 5)
- TMEM41B (transmembrane protein 41B)
- ZNF652 (zinc finger protein 652)
- RNF146 (ring finger protein 146)
- SLC38A2 (solute carrier family 38 member 2)
- TNFRSF10B (TNF receptor superfamily member 10b)
- CYP4F11 (cytochrome P450 family 4 subfamily F member 11)
- COX6C (cytochrome c oxidase subunit 6C)
- SKIL (SKI like proto-oncogene)
- TIMM22 (translocase of inner mitochondrial membrane 22)
- MYH2 (myosin heavy chain 2)
- RIOK3 (RIO kinase 3)
- PLEKHG1 (pleckstrin homology and RhoGEF domain containing G1)
- SLC7A5 (solute carrier family 7 member 5)
- HMOX1 (heme oxygenase 1)
- PCTP (phosphatidylcholine transfer protein)
- ALAS1 (5'-aminolevulinate synthase 1)
- ARG2 (arginase 2)
- ASB1 (ankyrin repeat and SOCS box containing 1)
- PRNP (prion protein (Kanno blood group))
- EPHA2 (EPH receptor A2)
- MYH13 (myosin heavy chain 13)
- TEN1 (TEN1 subunit of CST complex)
- MYH7B (myosin heavy chain 7B)
- FLYWCH1 (FLYWCH-type zinc finger 1)
- DUSP5 (dual specificity phosphatase 5)
- NIBAN1 (niban apoptosis regulator 1)
- CCDC158 (coiled-coil domain containing 158)
- TRIB3 (tribbles pseudokinase 3)
- ANGPTL4 (angiopoietin like 4)
- H1-0 (H1.0 linker histone)
- ERRFI1 (ERBB receptor feedback inhibitor 1)
- KDM5B (lysine demethylase 5B)
- HAX1 (HCLS1 associated protein X-1)
- PSMC1 (proteasome 26S subunit, ATPase 1)
- CDKN1A (cyclin dependent kinase inhibitor 1A)
- PDCD4 (programmed cell death 4)
- PTPRD (protein tyrosine phosphatase receptor type D)
- ZYX (zyxin)
- FGF19 (fibroblast growth factor 19)
- CDCP1 (CUB domain containing protein 1)
- IGFBP3 (insulin like growth factor binding protein 3)
- NIT1 (nitrilase 1)
- F5 (coagulation factor V)
- CEBPB (CCAAT enhancer binding protein beta)
- HBA1 (hemoglobin subunit alpha 1)
- SLC25A32 (solute carrier family 25 member 32)

Down-regulated or lower (147):
- HAS3 (hyaluronan synthase 3)
- ZIC2 (Zic family zinc finger 2)
- SLBP (stem-loop histone mRNA binding protein)
- UNG (uracil DNA glycosylase)
- FEM1C (fem-1 homolog C)
- ZNF296 (zinc finger protein 296)
- TRAPPC2L (trafficking protein particle complex subunit 2L)
- CCDC138 (coiled-coil domain containing 138)
- DLGAP5 (DLG associated protein 5)
- CCNA2 (cyclin A2)
- AMD1 (adenosylmethionine decarboxylase 1)
- CENPM (centromere protein M)
- ARHGEF26 (Rho guanine nucleotide exchange factor 26)
- TRIB1 (tribbles pseudokinase 1)
- TTK (TTK protein kinase)
- WEE1 (WEE1 G2 checkpoint kinase)
- MELK (maternal embryonic leucine zipper kinase)
- BCO2 (beta-carotene oxygenase 2)
- BUB1 (BUB1 mitotic checkpoint serine/threonine kinase)
- DTL (denticleless E3 ubiquitin protein ligase adapter)
- TPGS2 (tubulin polyglutamylase complex subunit 2)
- CDKN3 (cyclin dependent kinase inhibitor 3)
- RBBP8 (RB binding protein 8, endonuclease)
- CEP55 (centrosomal protein 55)
- ANLN (anillin, actin binding protein)
- ZMYND19 (zinc finger MYND-type containing 19)
- TCF3 (transcription factor 3)
- FEM1A (fem-1 homolog A)
- SESTD1 (SEC14 and spectrin domain containing 1)
- CYP24A1 (cytochrome P450 family 24 subfamily A member 1)
- CCNDBP1 (cyclin D1 binding protein 1)
- KLHL21 (kelch like family member 21)
- HMGCS1 (3-hydroxy-3-methylglutaryl-CoA synthase 1)
- NET1 (neuroepithelial cell transforming 1)
- DUOX1 (dual oxidase 1)
- KCTD2 (potassium channel tetramerization domain containing 2)
- MIS18BP1 (MIS18 binding protein 1)
- CDC7 (cell division cycle 7)
- ZFP30 (ZFP30 zinc finger protein)
- REEP1 (receptor accessory protein 1)
- VIM (vimentin)
- CDC25B (cell division cycle 25B)
- CLSPN (claspin)
- SCD (stearoyl-CoA desaturase)
- CDCA7 (cell division cycle associated 7)
- RRM2 (ribonucleotide reductase regulatory subunit M2)
- PEG10 (paternally expressed 10)
- AXIN2 (axin 2)
- RNF141 (ring finger protein 141)
- GMNN (geminin DNA replication inhibitor)
- JAG2 (jagged canonical Notch ligand 2)
- UBE2S (ubiquitin conjugating enzyme E2 S)
- CHSY3 (chondroitin sulfate synthase 3)
- ESCO2 (establishment of sister chromatid cohesion N-acetyltransferase 2)
- PRAME (PRAME nuclear receptor transcriptional regulator)
- KIF20B (kinesin family member 20B)
- MARCHF7 (membrane associated ring-CH-type finger 7)
- CHRD (chordin)
- PPRC1 (PPARG related coactivator 1)
- TPGS1 (tubulin polyglutamylase complex subunit 1)
- TPRG1L (tumor protein p63 regulated 1 like)
- PTOV1 (PTOV1 extended AT-hook containing adaptor protein)
- SHCBP1 (SHC binding and spindle associated 1)
- CDC20 (cell division cycle 20)
- SEMA6B (semaphorin 6B)
- ECT2 (epithelial cell transforming 2)
- EGFL7 (EGF like domain multiple 7)
- CCNB2 (cyclin B2)
- NECAB3 (N-terminal EF-hand calcium binding protein 3)
- PITX1 (paired like homeodomain 1)
- CDC25A (cell division cycle 25A)
- MAGEE1 (MAGE family member E1)
- ZRANB1 (zinc finger RANBP2-type containing 1)
- MTMR4 (myotubularin related protein 4)
- ARID5B (AT-rich interaction domain 5B)
- TYMS (thymidylate synthetase)
- HOXB7 (homeobox B7)
- CIPC (CLOCK interacting pacemaker)
- BRIP1 (BRCA1 interacting DNA helicase 1)
- IL17RB (interleukin 17 receptor B)
- RAD54B (RAD54 homolog B)
- DRC4 (dynein regulatory complex subunit 4)
- WDR76 (WD repeat domain 76)
- ENDOG (endonuclease G)
- MCM10 (minichromosome maintenance 10 replication initiation factor)
- NES (nestin)
- KIF18A (kinesin family member 18A)
- PRR11 (proline rich 11)
- PLK1 (polo like kinase 1)
- FAM111B (FAM111 trypsin like peptidase B)
- RAD51 (RAD51 recombinase)
- LZTS1 (leucine zipper tumor suppressor 1)
- SNX17 (sorting nexin 17)
- CCNE2 (cyclin E2)
- LRR1 (leucine rich repeat protein 1)
- STMN3 (stathmin 3)
- LRRC45 (leucine rich repeat containing 45)
- HMGCR (3-hydroxy-3-methylglutaryl-CoA reductase)
- E2F7 (E2F transcription factor 7)
- EPN3 (epsin 3)
- IFNGR1 (interferon gamma receptor 1)
- CDCA4 (cell division cycle associated 4)
- ASIC1 (acid sensing ion channel subunit 1)
- EXO1 (exonuclease 1)
- TCF19 (transcription factor 19)
- RAB26 (RAB26, member RAS oncogene family)
- GTSE1 (G2 and S-phase expressed 1)
- PCLAF (PCNA clamp associated factor)
- USP19 (ubiquitin specific peptidase 19)
- MTFR2 (mitochondrial fission regulator 2)
- BCORL1 (BCL6 corepressor like 1)
- SDC1 (syndecan 1)
- SNAI1 (snail family transcriptional repressor 1)
- UBE2T (ubiquitin conjugating enzyme E2 T)
- CTNNAL1 (catenin alpha like 1)
- KLHL23 (kelch like family member 23)
- RFWD3 (ring finger and WD repeat domain 3)
- DONSON (DNA replication fork stabilization factor DONSON)
- B4GAT1 (beta-1,4-glucuronyltransferase 1)
- MYBL2 (MYB proto-oncogene like 2)
- CDK4 (cyclin dependent kinase 4)
- PTTG1 (PTTG1 regulator of sister chromatid separation, securin)
- OBI1 (ORC ubiquitin ligase 1)
- RAD51AP1 (RAD51 associated protein 1)
- CCNB1 (cyclin B1)
- RPUSD1 (RNA pseudouridine synthase domain containing 1)
- BTG3 (BTG anti-proliferation factor 3)
- PSRC1 (proline and serine rich coiled-coil 1)
- AURKA (aurora kinase A)
- ANKRD52 (ankyrin repeat domain 52)
- MCM8 (minichromosome maintenance 8 homologous recombination repair factor)
- CCNF (cyclin F)
- VWA1 (von Willebrand factor A domain containing 1)
- TK1 (thymidine kinase 1)
- FBXO5 (F-box protein 5)
- DUSP7 (dual specificity phosphatase 7)
- CCN3 (cellular communication network factor 3)
- HELLS (helicase, lymphoid specific)
- PRXL2C (peroxiredoxin like 2C)
- SKP2 (S-phase kinase associated protein 2)
- DUSP14 (dual specificity phosphatase 14)
- SCARA3 (scavenger receptor class A member 3)
- TP73 (tumor protein p73)
- UBE2C (ubiquitin conjugating enzyme E2 C)
- GLUL (glutamate-ammonia ligase)
- CUEDC2 (CUE domain containing 2)
- CDC6 (cell division cycle 6)

Set: Dihydroartemisinin
